Compound: dosulepin
Species: Homo sapiens
Database: DSigDB
Evidence: expression signature from Connectivity Map microarrays

Down in MCF7 cells (4):
TRMT2B, GNL3L, GINS4, ZNF652

Up in PC3 cells (1):
- PGK1 (phosphoglycerate kinase 1)
